Gene set: SNX21
Organism: Homo sapiens
Source: Harmonizome dataset CM4AI KOLF21J CRISPRi Gene Perturbation Atlas
Set type: gene perturbation
Association: gene-gene perturbation associations by differential expression of gene A following perturbation of gene B
Measurement: gene expression by RNA-seq
sorting nexin family member 21. This gene encodes a member of the sorting nexin family. Members of this family contain a phox (PX) domain, which is a phosphoinositide binding domain, and are involved in intracellular trafficking. This protein does not contain a coiled coil region, like some family members. The specific function of this protein has not been determined. Multiple transcript variants encoding distinct isoforms have been identified for this gene. [provided by RefSeq, Jul 2008] (NCBI Entrez Gene Database, 90203)

Increased expression (223):
SLITRK3, GDPD5, IHO1, OR1L6, KLK5, CER1, RGCC, CHI3L1, C8orf74, AGXT2, WFDC9, NSG2, OXT, EXOC3L1, KLHL6, LCNL1, ANXA8, TNFRSF13B, LRRC32, PRPH2, LOC124903372, PFN4, PLCH2, PRH1-TAS2R14, FRK,
SS18L1, SPINK4, UTS2, MYOZ2, TBX18, CCR3, NRAP, OR9K2, ARMS2, APOBEC4, MAPK11, MOV10L1, TMIGD3, MFAP5, EPO, CMPK2, PXT1, RNF224, PRAP1, RTN4RL1, SPATA31A6, CGA, CIB3, CSAG3, TEX38,
TLDC2, BHLHA9, LGI1, GABRA6, OR7A17, SIGLECL1, CSRP3, NOTUM, FHL5, TCAF2, ARSF, NAPSA, SHCBP1L, ZNF467, SPINT3, ENPP7, ADH1A, BSND, SCRT1, PANX3, LOC122455340, PTGS2, BFSP2, OR2AG1, HBZ,
CDKN2B, LRRC63, KCNJ9, PAX7, OR2A1, USP26, ACSM5, LCN9, TPPP3, TH, ITGB7, SERTM1, IL9R, PTPN20, HLA-DQA1, LENEP, P2RX1, RTL9, CCL15, WNT7B, ANKRD40CL, TTC9B, RSPH10B, GREP1, SLC38A3,
LOC124901449, FAM240A, SLC36A2, C1orf185, CLEC18A, OPALIN, MEIS1, POU4F1, POU4F2, GPR150, IGIP, PHGR1, SPMIP3, TRIM7, RGS4, EMP1, MAB21L3, ERICH3, RD3, SMPX, APOF, NGB, FOXC2, ERMN, PLA2G4E,
ONECUT3, MUC5AC, GPR50, TSPAN1, OR7D2, SLFN12L, DMTN, ERICH4, EDN3, RHCG, TAF7L, CCDC9B, FAM177B, GOLGA6B, H2BC1, EMX2, MYH1, CALML6, CLDN34, QNG1, NANOGNB, DUOX2, ECHDC3, CLIP1, PYCR1,
CACUL1, PMS2, MAT1A, CD300A, MLLT1, SLC25A6, TAGLN, SEC61A2, DNAJC1, TEPSIN, GTPBP8, THSD1, DRD3, PRSS53, UEVLD, RAB17, NUDT16L1, EIF4E, PAIP2, SEM1, GTF3C6, ARID4B, HSPH1, PKIG, ZNF860,
PRR15, GSPT2, IFT80, TMEM139, ANAPC5, CCDC9, GCNT4, KCTD2, ARC, ANO7, RRM2B, CCM2, GP1BB, HP1BP3, AGAP4, BLNK, LPO, RGN, DRP2, DNAH12, MRC1, SOX13, ZNF671, FAM228B, TTLL4,
FAM117A, VAMP2, FCGR2A, LDHAL6B, CCN5, GCNT3, PPARGC1A, ZDHHC15, ASB8, TGFBR3L, PPP2R5E, UGGT1, EPPK1, YWHAG, CPNE7, TLL2, PSMD11, FHIP1A, CNMD, VDAC1, CBS, NOL12, ZNF667

Decreased expression (92):
- LCP2 (lymphocyte cytosolic protein 2)
- NR1I2 (nuclear receptor subfamily 1 group I member 2)
- SLA (Src like adaptor)
- TRPV2 (transient receptor potential cation channel subfamily V member 2)
- TMEM235 (transmembrane protein 235)
- SP100 (SP100 nuclear body protein)
- SNX21 (sorting nexin family member 21)
- GSTT2 (glutathione S-transferase theta 2 (gene/pseudogene))
- FGF17 (fibroblast growth factor 17)
- KCNRG (potassium channel regulator)
- POMC (proopiomelanocortin)
- IZUMO4 (IZUMO family member 4)
- ISM2 (isthmin 2)
- CDH5 (cadherin 5)
- SLC10A6 (solute carrier family 10 member 6)
- SPAG8 (sperm associated antigen 8)
- CLRN2 (clarin 2)
- CYP2D6 (cytochrome P450 family 2 subfamily D member 6 (gene/pseudogene))
- S100B (S100 calcium binding protein B)
- CSTA (cystatin A)
- MXRA5 (matrix remodeling associated 5)
- LAMB3 (laminin subunit beta 3)
- DLK2 (delta like non-canonical Notch ligand 2)
- KCNF1 (potassium voltage-gated channel modifier subfamily F member 1)
- NPIPB9 (nuclear pore complex interacting protein family member B9)
- ALDH3B1 (aldehyde dehydrogenase 3 family member B1)
- CORO1A (coronin 1A)
- VSTM2A (V-set and transmembrane domain containing 2A)
- HES4 (hes family bHLH transcription factor 4)
- LMO1 (LIM domain only 1)
- EFCAB7 (EF-hand calcium binding domain 7)
- BHMT (betaine--homocysteine S-methyltransferase)
- SPATA17 (spermatogenesis associated 17)
- GIPR (gastric inhibitory polypeptide receptor)
- PRSS50 (serine protease 50)
- SMIM1 (small integral membrane protein 1 (Vel blood group))
- MRPL20 (mitochondrial ribosomal protein L20)
- PDE4A (phosphodiesterase 4A)
- TMEM185B (transmembrane protein 185B)
- DNPEP (aspartyl aminopeptidase)
- CACNA1H (calcium voltage-gated channel subunit alpha1 H)
- SCN2A (sodium voltage-gated channel alpha subunit 2)
- FAM194C (family with sequence similarity 194 member C)
- PRSS12 (serine protease 12)
- GET4 (guided entry of tail-anchored proteins factor 4)
- MAST1 (microtubule associated serine/threonine kinase 1)
- CAD (carbamoyl-phosphate synthetase 2, aspartate transcarbamylase, and dihydroorotase)
- EBI3 (Epstein-Barr virus induced 3)
- CD200R1 (CD200 receptor 1)
- AXDND1 (axonemal dynein light chain domain containing 1)
- OR2B6 (olfactory receptor family 2 subfamily B member 6)
- RNPEP (arginyl aminopeptidase)
- TRAPPC8 (trafficking protein particle complex subunit 8)
- MUL1 (mitochondrial E3 ubiquitin protein ligase 1)
- CLUH (CLUH binding protein of NUMT mRNA)
- ANKRD49 (ankyrin repeat domain 49)
- BEX2 (brain expressed X-linked 2)
- MYO1F (myosin IF)
- BGN (biglycan)
- GLRA1 (glycine receptor alpha 1)
- MYH15 (myosin heavy chain 15)
- PLK5 (polo like kinase 5 (inactive))
- SYNDIG1 (synapse differentiation inducing 1)
- ERICH6 (glutamate rich 6)
- ZCCHC7 (zinc finger CCHC-type containing 7)
- UNK (unk zinc finger)
- SEMA4A (semaphorin 4A)
- GTF2H2 (general transcription factor IIH subunit 2)
- HYCC2 (hyccin PI4KA lipid kinase complex subunit 2)
- PWWP3A (PWWP domain containing 3A, DNA repair factor)
- MRPS18B (mitochondrial ribosomal protein S18B)
- ENTPD2 (ectonucleoside triphosphate diphosphohydrolase 2)
- ORC3 (origin recognition complex subunit 3)
- CCR10 (C-C motif chemokine receptor 10)
- BRINP1 (BMP/retinoic acid inducible neural specific 1)
- GSS (glutathione synthetase)
- TAOK3 (TAO kinase 3)
- SEMA4G (semaphorin 4G)
- LRRC37B (leucine rich repeat containing 37B)
- METTL27 (methyltransferase like 27)
- PIP4K2B (phosphatidylinositol-5-phosphate 4-kinase type 2 beta)
- RGS20 (regulator of G protein signaling 20)
- APH1A (aph-1A gamma-secretase subunit)
- SUGP1 (SURP and G-patch domain containing 1)
- ZNF468 (zinc finger protein 468)
- H3C7 (H3 clustered histone 7)
- EPHB1 (EPH receptor B1)
- TAPBP (TAP binding protein)
- VAMP3 (vesicle associated membrane protein 3)
- RAB40A (RAB40A, member RAS oncogene family)
- WBP1L (WW domain binding protein 1 like)
- LSM11 (LSM11, U7 small nuclear RNA associated)
